# RIOK2

Organism: Homo sapiens
Source: Harmonizome dataset LINCS L1000 CMAP CRISPR Knockout Consensus Signatures
Set type: gene perturbation
Association: gene-gene associations by differential expression of gene A following perturbation of gene B
Measurement: gene expression by L1000 assay

RIO kinase 2.  (NCBI Entrez Gene Database, 55781)

Increased expression (250):
MGP, LYZ, PTK2, PROM1, IGFBP5, TMT1A, SLC5A6, GALNT6, SCD, NRGN, RPIA, LMO2, CASP10, GTPBP8, POSTN, GAP43, GNAS, PCNA, DMBT1, PEG3, ARHGDIB, LPAR6, SDC2, CFI, EEF1A2,
NPTX2, CRABP1, NLGN4X, EVI2A, GALNT12, SERPINA1, RARRES1, F3, BLTP2, IL17RB, PPT1, TESC, IDH2, THBS1, PMM2, GPC3, DPYD, CPVL, PBX1, LYN, ALG5, RCBTB2, ADGRF5, CIAPIN1, ELOVL2,
LMNB1, KIF20A, CEMIP, PDLIM3, FLOT2, SRSF6, TIMM9, FCGR2A, PLK1, PDE4A, TRIB2, NR2F2, ISYNA1, PCMTD2, TMSB15A, PLN, PRKD3, SKIC8, TRAF4, PRDX2, RAD23B, TSPAN13, SNCA, KRT19, ICAM2,
CYRIA, TFF1, ENC1, YTHDF1, SUB1, SPINT2, IFRD2, HK2, PRKAR2B, DACT1, TPBG, THBS2, ARRB2, IFI44, LAMB1, ASPN, PDE8A, SCD5, SERPINA3, KCNJ16, IFT52, TBC1D31, EML4, PRR7, SMYD2,
UBR7, POLE2, NMU, SPDEF, ADCY1, HS2ST1, CIRBP, CD48, OXA1L, DDR2, OLFM1, ZNF423, NELL2, RGS10, OPHN1, GMFG, THYN1, FST, NTAQ1, GNAQ, RGS4, ID1, DLST, MECOM, PITX1,
RTN2, LAMP5, PCSK1, SRPRB, HPRT1, LMO3, ITGAE, HMGB2, DHFR, THOC7, PREB, ADORA2B, ADISSP, DHRS2, SLC25A15, ABHD10, MYCN, H2AZ2, CD300A, NEK3, DHDDS, THBS4, RBM3, FRZB, SERPINF1,
MDFIC, PPBP, IFI6, NQO2, SLC2A3, PRKACB, TFPI, MACROH2A1, C1orf54, IFITM1, NUDT4, PTTG1, SPAG5, NPM3, NDUFB5, PLPBP, P2RX5, BMP7, ZMIZ1, ARPC3, PPP1CC, DHRS3, PRIM1, GINS2, SMAGP,
ITGB3BP, AP3M2, MUC5AC, FPR1, CNR1, COX5A, ACOX2, HAUS4, PTPRD, GALC, STS, PIMREG, GYPC, CXCL12, RWDD1, NUSAP1, CCNG1, EPRS1, RNASET2, MCUB, ACAT2, RSL24D1, CNTNAP1, DCPH1, PPP1R1A,
AMD1, CTNNAL1, NID2, CDKN1B, SV2A, ELP1, RNF144A, FDX1, C2orf68, OIP5, SELENOW, SRSF7, NHERF1, CEP15, ADSL, ACTA2, KLHDC8A, FAM234B, ARHGAP15, FASN, BGN, UQCRC2, COX16, DSCC1, HIRA,
LSM7, CCDC47, GMDS, PPP1CB, ATP5F1D, ANXA6, NEK2, ALDH9A1, NUDT21, RRM2, NUP37, PLLP, TAL1, TMPO, CBFB, PUDP, PLAAT4, SRBD1, GCHFR, ARHGAP5, NUDT11, SRPX2, FBP1, SH3YL1, CD302

Decreased expression (248):
PUF60, HSPA1A, KRT14, KRT5, TM4SF1, DSP, HPGD, KLK5, S100A2, KRT16, KRT17, PERP, KLK10, DEFB1, HSPA2, BTG1, CXCL13, LAMB3, AHNAK2, SERPINB5, KLK7, STIP1, CRYAB, KRT6A, KLK11,
CLCA2, DIPK1A, SLPI, KLF5, PPL, TRIM29, CCN3, CALML3, ETS2, LGALS3BP, COL4A1, KRT6B, GPR137B, BTG3, TYR, ADAMTS1, IRS2, FABP4, SIK1, LAMC2, AQP3, AKR1B10, TBX3, PLA1A, FGFR1,
PRTN3, AZU1, KRT15, MAP7, GPNMB, GPX3, MATN2, H2BC5, COL4A5, BIK, LYST, CLU, SERPINB2, MVP, AZGP1, GJA1, DSG1, MITF, DAAM2, GADD45A, TMEM45A, DNAJA3, PTHLH, ATP6V1C1, CYB5A,
ARG1, MET, HSPB1, SELE, TNS3, FOSL1, NR3C1, GPM6B, AKR1B1, CYP4B1, DSC2, AKR1C2, CHAC1, FARSA, ELANE, KRT1, CRCT1, PPP1R15A, PRAME, CXCL10, SGPL1, TAC1, FIS1, CTSV, SERPINB7,
SPRR1B, OXTR, VGLL4, TP63, QPCT, RRAGC, CST6, PKP1, ARL4A, MALL, GULP1, MLANA, GRN, HSPA4L, TUBA4A, TIPARP, KMT5B, SPOCK1, LORICRIN, PBX3, DUSP10, GSTP1, LAMP1, ATF7IP, NSG1,
CLGN, GSN, CST7, CALML5, JMJD1C, XIC, STK26, PTER, EDNRB, GEM, HMOX1, RHCG, CD59, RAPSN, ALOX5AP, P4HA2, DNAJB6, AKR1C1, HSPB8, TYRP1, COL7A1, DSC1, EGR1, SRD5A1, SPRR2B,
NUPR1, ABHD4, IVL, KLK6, SRPX, SCEL, PTPRK, BIRC3, TNIP1, CAPG, MAD1L1, MME, PXDC1, PLPP1, CSRP2, RAB11FIP1, BCHE, RALBP1, ATP6AP1, PEG10, NFE2L1, SCUBE2, SPON1, KANK1, ACP3,
CD81, SF3B2, SNAI2, SLC2A1, SLC7A11, PON2, ID4, SFN, PFKP, CTSG, BHMT2, PPP2CB, PSMB2, SCPEP1, SOX9, SPRR1A, C1S, SPAG9, ADIRF, AGO3, SCRIB, CXCL11, ACOT7, LAMA3, TNS1,
AKAP8L, MICAL3, BTG2, IGF2R, MAGEA3, POLR2J2, KCNN2, IGF1R, KIF5B, DCLK1, LY6D, PSMF1, PLAGL1, SLC3A2, DNAJB2, NPEPL1, CWH43, MYH9, EGR3, BHLHE41, CXCL6, COL4A2, KIAA0930, KLK2, TARP,
RAB38, KLK8, SLC14A1, NDUFV1, AADAC, LY6G6C, PILRB, NKX3-1, PNRC1, FBN2, AMDHD2, MXI1, IL6R, CPA3, ARID5B, HSD11B1, GLA, MMP10, DRAP1, NAV3, ZBED2, LAPTM4B, TRIP6

Link: https://ncbi.nlm.nih.gov/gene/55781
